# CPC006 HT29 24H-perhexiline maleate-10.0

Organism: Homo sapiens
Source: Enrichr library LINCS L1000 Chem Pert
Set type: genes differentially expressed after treatment with a drug or compound
Resource: https://clue.io/

Up-regulated or higher (190):
SSBP2, CTSB, GTF2H2B, CRBN, ACP2, ATXN10, EHD1, FOXE1, DPM2, NOP14-AS1, CBLL1, ACTG1, ZNHIT2, ACTN2, CPD, CNPPD1, GTF2H3, DNMT3L, HAUS5, TNFRSF11B, ADCYAP1, SND1-IT1, HSD17B11, IRS4, ARHGAP35,
RPA2, CGGBP1, COLGALT2, DPT, PRKAG2, EIF1AX, HEMK1, MPIG6B, STK10, HOMER2, ARHGEF3, FSCN1, GCAT, HNF4G, CACNA1D, EMC7, EDEM3, POP4, ERAP1, ALDOB, EGF, CYP2R1, BAHCC1, GTSE1, COL4A3,
ATP11A, ARIH1, CNPY2, B3GALT2, JUN, HFE, DCAF10, HSPG2, ARID5B, ASRGL1, DDX18, CDHR1, C5, ZNF783, VWA7, SPACA9, CDC14A, ADA, GDI2, PLS1, APBB2, CACNG5, EP300, PMM2, EN1,
FOXF1, CCDC144A, RABL6, DYRK2, ANP32A, GABRB3, ZNHIT6, PROS1, ASB6, PCLAF, ASF1B, DNASE1L2, LMO4, CCDC106, LAP3, CCL25, BICD2, RASGRP2, CLDN7, EPOR, ESR1, AP2S1, AKR1C2, PHKB, APOOL,
GCFC2, AVIL, TMEM50A, NOTCH1, AIRIM, PLCE1, TKFC, CRISP1, TBC1D1, CD81, SYK, COL1A1, HIGD1A, DHPS, BCKDK, CAPN10, MAIP1, BTG3, FOSL2, ACSF2, MPC2, HIGD2A, ARHGAP33, RAP1GAP, CFH,
EPN2, NAXD, ALDH1L1, HIGD1B, CREB1, FAM53C, ADRA2B, FAAP100, AKIRIN2-AS1, SDHAF3, BATF, JPT2, DLEC1, PPARG, DCAF11, CAV2, AGO2, ERGIC3, CHMP1B, VAV3, DSG2, CAPZA2, NPC1, PKP3, CACNG4,
EZH1, MNAT1, BAP1, REG1CP, CASP6, ARHGAP28, APOE, KLK13, STIMATE, CDC45, CDH3, CA14, ANG, SH3BP5, ATXN2L, CT62, GPR22, CAT, APOA4, CZIB, CHRNA9, SORBS3, PTPRF, ANXA2P1, FBXL12,
CEP76, ETV5, CLN3, ACOX1, PTK2B, CCKAR, ATP6V1C1, FOXRED2, HLF, COCH, CCR9, ADH5, ERLIN1, DDX31, UBE2C

Down-regulated or lower (223):
ADAM12, GFRA3, CR2, PRR16, BBS7, PSME2, CACNB2, CNTLN, NRSN2, GABPB1, GRIA3, IL1R1, CACNG2, ASTN1, APPBP2, RPN1, EGFR, ALAD, ADGRE3, ANKRD13C-DT, IKBKE, ARNT, DOT1L, CCT5, ADI1,
EIF4G1, CD84, BDH1, C14orf93, CSGALNACT2, ADAM5, ASNS, ASB8, BCAR3, DNAAF1, ARHGEF10, AMH, BCKDHB, NRTN, JMJD6, NRIP1, CTTN, DOCK9, FXYD7, PTK2, DBN1, C22orf31, ACTR3, COPB2, GATA3,
CCL18, FGFR3, HROB, FGF18, ADK, NCK2, DEGS1, CLDN11, AGGF1, CYP1A1, CRYAB, ANKHD1, FRAT1, GPX7, ARL1, TXNL4B, AMD1, PPAT, GML, EED, ADAM3A, FKBP14, STAT5B, DHRS7B, SACK1E,
LAGE3, ATP6V1D, MAP3K12, APAF1, ELMO1, FUBP1, COA1, CDC123, ZC2HC1C, ANKLE2, KIR2DS5, TGFBR2, HS6ST1, MYL9, ESRRA, H2BC5, AGK, PLCB3, AFF1, CDH18, TIMM17B, ARHGAP26, ANKRD27, SATB1, FBXW4P1,
CCNC, GRK3, ATN1, FUT2, CCNK, WNT6, GPRC5B, EPHA4, CDKL5, ACTB, GTPBP4, GPLD1, APOA1, GUCA2B, CLSTN1, ELAVL4, GPATCH3, ACTR5, BACH1, CHRNA4, CASK, RAB27A, CCL22, CHD9, ADAMTS7,
CHST3, ARSB, NR4A3, GFI1B, BTN3A1, GABRG2, GNB3, CENPA, CD164, GTF2A1, NENF, ACTA1, H2AC8, CMA1, LRRC41, GNAS, INSIG1, DDOST, CAPNS1, LHCGR, CES3, ATP5MJ, CDC14A, GUCY1A2, GRM8,
LSR, H2AC6, OXCT1, PRKACA, FGFR2, ARHGDIB, CNOT4, COL4A6, FLJ11292, CDC16, TOR1A, CLEC5A, CDC14B, ZNF862, UBE2A, EML3, CALU, CD86, PTPRC, ANXA3, KIFBP, BCL6, DNAJC4, PAFAH1B1, CENPC,
FLAD1, FOXG1, FOLH1, ARAP3, ARMC8, GAS7, COL5A1, CYP2C9, WASF3, DCAKD, ADCY1, ALDH6A1, CRYBB1, FXYD3, TRAM2, ATP8B4, AGER, ASB1, SMC4, CDHR5, B3GAT3, ANKRD12, CD47, GK, ITGB5,
CLUL1, NUP133, FCAR, TIMM10B, ADRB2, H2AC4, CIAO3, CETP, DAXX, HAMP, TRAPPC13, ANKRD2, GPM6A, DLX4, FERMT2, AHCYL2, BCAP29, DUSP3, LDAH, TFDP1, FRAT2, CACNG1, ABHD2
